# Mirabegron

Organism: Homo sapiens
Source: Harmonizome dataset DeepCoverMOA Drug Mechanisms of Action
Set type: drug perturbation
Association: gene-small molecule associations by differential expression of gene following small molecule perturbation
Measurement: protein expression by mass spectrometry

High expression (99):
- CUBN (cubilin)
- HELB (DNA helicase B)
- NCKAP1L (NCK associated protein 1 like)
- MID2 (midline 2)
- WSB1 (WD repeat and SOCS box containing 1)
- ZNF268 (zinc finger protein 268)
- ACVR2A (activin A receptor type 2A)
- PIP4P2 (phosphatidylinositol-4,5-bisphosphate 4-phosphatase 2)
- S100PBP (S100P binding protein)
- RCAN1 (regulator of calcineurin 1)
- ZDHHC2 (zDHHC palmitoyltransferase 2)
- MTNAP1 (mitochondrial nucleoid associated protein 1)
- LRP4 (LDL receptor related protein 4)
- TPM4 (tropomyosin 4)
- STARD4 (StAR related lipid transfer domain containing 4)
- ARHGAP22 (Rho GTPase activating protein 22)
- INPP5J (inositol polyphosphate-5-phosphatase J)
- MICOS10 (mitochondrial contact site and cristae organizing system subunit 10)
- TGFB1I1 (transforming growth factor beta 1 induced transcript 1)
- FCHSD2 (FCH and double SH3 domains 2)
- PLA2G12A (phospholipase A2 group XIIA)
- ZNF714 (zinc finger protein 714)
- KLHL24 (kelch like family member 24)
- JMJD8 (jumonji domain containing 8)
- PEX26 (peroxisomal biogenesis factor 26)
- SETD5 (SET domain containing 5)
- FAM133A (family with sequence similarity 133 member A)
- SOX7 (SRY-box transcription factor 7)
- ARHGEF37 (Rho guanine nucleotide exchange factor 37)
- ZNF593 (zinc finger protein 593)
- MVB12B (multivesicular body subunit 12B)
- PDP2 (pyruvate dehydrogenase phosphatase catalytic subunit 2)
- RPP21 (ribonuclease P subunit p21)
- HLA-F (major histocompatibility complex, class I, F)
- CMC1 (C-X9-C motif containing 1)
- TXNL4B (thioredoxin like 4B)
- ABHD4 (abhydrolase domain containing 4, N-acyl phospholipase B)
- SLC10A4 (solute carrier family 10 member 4)
- RBMXL3 (RBMX like 3)
- SLC2A1 (solute carrier family 2 member 1)
- PVR (PVR cell adhesion molecule)
- FAIM (Fas apoptotic inhibitory molecule)
- MOCS2 (molybdenum cofactor synthesis 2)
- LEPROTL1 (leptin receptor overlapping transcript like 1)
- CENPI (centromere protein I)
- ATXN7L3B (ataxin 7 like 3B)
- IKZF5 (IKAROS family zinc finger 5)
- B3GALNT1 (beta-1,3-N-acetylgalactosaminyltransferase 1 (Globoside blood group))
- ARHGEF19 (Rho guanine nucleotide exchange factor 19)
- NARF (nuclear prelamin A recognition factor)
- ZNF567 (zinc finger protein 567)
- VSIR (V-set immunoregulatory receptor)
- COQ10B (coenzyme Q10B)
- ARHGEF39 (Rho guanine nucleotide exchange factor 39)
- TMEM64 (transmembrane protein 64)
- MT1L (metallothionein 1L (pseudogene))
- SHB (SH2 domain containing adaptor protein B)
- SPATA2 (spermatogenesis associated 2)
- DIXDC1 (DIX domain containing 1)
- SIMC1 (SUMO interacting motifs containing 1)
- ARL6IP1 (ARL6 interacting reticulophagy regulator 1)
- ZNF263 (zinc finger protein 263)
- LIFR (LIF receptor subunit alpha)
- GGT1 (gamma-glutamyltransferase 1)
- RUNX2 (RUNX family transcription factor 2)
- PPP2R2B (protein phosphatase 2 regulatory subunit Bbeta)
- DDX4 (DEAD-box helicase 4)
- FIZ1 (FLT3 interacting zinc finger 1)
- PEX7 (peroxisomal biogenesis factor 7)
- ACSL6 (acyl-CoA synthetase long chain family member 6)
- PRXL2A (peroxiredoxin like 2A)
- RPS28 (ribosomal protein S28)
- KPTN (kaptin, actin binding protein)
- PXDN (peroxidasin)
- RARG (retinoic acid receptor gamma)
- KLHL21 (kelch like family member 21)
- MAST1 (microtubule associated serine/threonine kinase 1)
- CRABP2 (cellular retinoic acid binding protein 2)
- HIF1A (hypoxia inducible factor 1 subunit alpha)
- LANCL3 (LanC like family member 3)
- PDE5A (phosphodiesterase 5A)
- IPPK (inositol-pentakisphosphate 2-kinase)
- SULF2 (sulfatase 2)
- TTC17 (tetratricopeptide repeat domain 17)
- TSPYL2 (TSPY like 2)
- ALG3 (ALG3 alpha-1,3- mannosyltransferase)
- HECW1 (HECT, C2 and WW domain containing E3 ubiquitin protein ligase 1)
- HES1 (hes family bHLH transcription factor 1)
- EREG (epiregulin)
- ERMARD (ER membrane associated RNA degradation)
- ZNF57 (zinc finger protein 57)
- SLC39A3 (solute carrier family 39 member 3)
- TWF1 (twinfilin actin binding protein 1)
- HERPUD1 (homocysteine inducible ER protein with ubiquitin like domain 1)
- ABCB1 (ATP binding cassette subfamily B member 1)
- RBMX2 (RNA binding motif protein X-linked 2)
- PRRX2 (paired related homeobox 2)
- NOS3 (nitric oxide synthase 3)
- ETS2 (ETS proto-oncogene 2, transcription factor)

Low expression (99):
- VAV1 (vav guanine nucleotide exchange factor 1)
- FGA (fibrinogen alpha chain)
- XRCC5 (X-ray repair cross complementing 5)
- FN1 (fibronectin 1)
- SLC35F3 (solute carrier family 35 member F3)
- C4BPA (complement component 4 binding protein alpha)
- SLC19A2 (solute carrier family 19 member 2)
- PLEKHA3 (pleckstrin homology domain containing A3)
- ZNF623 (zinc finger protein 623)
- NPDC1 (neural proliferation, differentiation and control 1)
- KMT2B (lysine methyltransferase 2B)
- GAS2L1 (growth arrest specific 2 like 1)
- KRT8 (keratin 8)
- EVL (Enah/Vasp-like)
- DOCK4 (dedicator of cytokinesis 4)
- MED7 (mediator complex subunit 7)
- RNF13 (ring finger protein 13)
- POLR2M (RNA polymerase II subunit M)
- CBR1 (carbonyl reductase 1)
- PEX19 (peroxisomal biogenesis factor 19)
- GATC (glutamyl-tRNA amidotransferase subunit C)
- TPM1 (tropomyosin 1)
- TMSB10 (thymosin beta 10)
- SF3B5 (splicing factor 3b subunit 5)
- TMEM94 (transmembrane protein 94)
- ZDHHC23 (zDHHC palmitoyltransferase 23)
- C12orf57 (chromosome 12 open reading frame 57)
- GREB1 (growth regulating estrogen receptor binding 1)
- SLC35F6 (solute carrier family 35 member F6)
- ENO1 (enolase 1)
- PAH (phenylalanine hydroxylase)
- TLE5 (TLE family member 5, transcriptional modulator)
- NPHP1 (nephrocystin 1)
- SLC25A44 (solute carrier family 25 member 44)
- HMGCR (3-hydroxy-3-methylglutaryl-CoA reductase)
- ADCY10 (adenylate cyclase 10)
- TIMM8A (translocase of inner mitochondrial membrane 8A)
- IGFBP3 (insulin like growth factor binding protein 3)
- IGFBP5 (insulin like growth factor binding protein 5)
- NUCB2 (nucleobindin 2)
- DERPC (DERPC proline and glycine rich nuclear protein)
- S100A14 (S100 calcium binding protein A14)
- ARG2 (arginase 2)
- ONECUT3 (one cut homeobox 3)
- GALT (galactose-1-phosphate uridylyltransferase)
- MED8 (mediator complex subunit 8)
- ARPP19 (cAMP regulated phosphoprotein 19)
- CYP4V2 (cytochrome P450 family 4 subfamily V member 2)
- CDKN1A (cyclin dependent kinase inhibitor 1A)
- LRP11 (LDL receptor related protein 11)
- NDOR1 (NADPH dependent diflavin oxidoreductase 1)
- TNFRSF10B (TNF receptor superfamily member 10b)
- CDKN3 (cyclin dependent kinase inhibitor 3)
- RNF17 (ring finger protein 17)
- TMEM102 (transmembrane protein 102)
- CFAP58 (cilia and flagella associated protein 58)
- TMEM200A (transmembrane protein 200A)
- C7 (complement C7)
- ZMAT5 (zinc finger matrin-type 5)
- TAF1L (TATA-box binding protein associated factor 1 like)
- CAVIN2 (caveolae associated protein 2)
- NKAPD1 (NKAP domain containing 1)
- ZBED8 (zinc finger BED-type containing 8)
- PCSK9 (proprotein convertase subtilisin/kexin type 9)
- TNFRSF21 (TNF receptor superfamily member 21)
- B3GALNT2 (beta-1,3-N-acetylgalactosaminyltransferase 2)
- GSKIP (GSK3B interacting protein)
- TMEM192 (transmembrane protein 192)
- SUPT3H (SPT3 homolog, SAGA and STAGA complex component)
- NDUFS4 (NADH:ubiquinone oxidoreductase subunit S4)
- STMN1 (stathmin 1)
- TMC4 (transmembrane channel like 4)
- TTN (titin)
- MT-ND5 (mitochondrially encoded NADH dehydrogenase 5)
- SUCO (SUN domain containing ossification factor)
- UQCRQ (ubiquinol-cytochrome c reductase complex III subunit VII)
- MFAP3 (microfibril associated protein 3)
- SERF2 (small EDRK-rich factor 2)
- LAMTOR4 (late endosomal/lysosomal adaptor, MAPK and MTOR activator 4)
- ERO1B (endoplasmic reticulum oxidoreductase 1 beta)
- TMCC1 (transmembrane and coiled-coil domain family 1)
- CALB2 (calbindin 2)
- NUCB1 (nucleobindin 1)
- ZNF566 (zinc finger protein 566)
- FCHO1 (FCH and mu domain containing endocytic adaptor 1)
- AURKAIP1 (aurora kinase A interacting protein 1)
- PFDN4 (prefoldin subunit 4)
- NOL3 (nucleolar protein 3)
- ZBTB47 (zinc finger and BTB domain containing 47)
- COX5B (cytochrome c oxidase subunit 5B)
- FERRY3 (FERRY endosomal RAB5 effector complex subunit 3)
- PRMT6 (protein arginine methyltransferase 6)
- MIEN1 (migration and invasion enhancer 1)
- LAMA3 (laminin subunit alpha 3)
- MEGF8 (multiple EGF like domains 8)
- PDE4DIP (phosphodiesterase 4D interacting protein)
- GEMIN8 (gem nuclear organelle associated protein 8)
- NDUFS6 (NADH:ubiquinone oxidoreductase subunit S6)
- RNASE4 (ribonuclease A family member 4)

Link: https://pubchem.ncbi.nlm.nih.gov/compound/9865528
